# BRD-K67860401_GSK-3b Inhibitor VIII_HA1E_6.0_h_10.0_um

Organism: Homo sapiens
Source: Harmonizome dataset LINCS L1000 CMAP Signatures of Differentially Expressed Genes for Small Molecules
Set type: small molecule perturbation
Association: gene-small molecule associations by differential expression of gene following small molecule perturbation
Measurement: gene expression by L1000 assay

Increased expression (66):
- CD52 (CD52 molecule)
- CYP2E1 (cytochrome P450 family 2 subfamily E member 1)
- FBLN1 (fibulin 1)
- RAB25 (RAB25, member RAS oncogene family)
- RBP1 (retinol binding protein 1)
- ATF3 (activating transcription factor 3)
- CDC50B (cell division cycle 50 P4-ATPase accessory subunit B)
- PCP4 (Purkinje cell protein 4)
- MT1M (metallothionein 1M)
- TXNIP (thioredoxin interacting protein)
- TRDV3 (T cell receptor delta variable 3)
- IDO1 (indoleamine 2,3-dioxygenase 1)
- GRHL2 (grainyhead like transcription factor 2)
- GPNMB (glycoprotein nmb)
- CCND2 (cyclin D2)
- EGFL6 (EGF like domain multiple 6)
- TRD (T cell receptor delta locus)
- COL5A2 (collagen type V alpha 2 chain)
- CD83 (CD83 molecule)
- NELL2 (neural EGFL like 2)
- SPARCL1 (SPARC like 1)
- RBP4 (retinol binding protein 4)
- EPCAM (epithelial cell adhesion molecule)
- ARHGAP29 (Rho GTPase activating protein 29)
- VNN1 (vanin 1)
- KRT19 (keratin 19)
- CPE (carboxypeptidase E)
- TIMP3 (TIMP metallopeptidase inhibitor 3)
- CCL4 (C-C motif chemokine ligand 4)
- ANXA10 (annexin A10)
- NPR3 (natriuretic peptide receptor 3)
- SCGB2A1 (secretoglobin family 2A member 1)
- SORBS2 (sorbin and SH3 domain containing 2)
- CCL8 (C-C motif chemokine ligand 8)
- ID1 (inhibitor of DNA binding 1)
- GLUL (glutamate-ammonia ligase)
- SERPING1 (serpin family G member 1)
- APOBEC3G (apolipoprotein B mRNA editing enzyme catalytic subunit 3G)
- CLDN7 (claudin 7)
- 1060P11.3
- PEG3 (paternally expressed 3)
- AEBP1 (AE binding protein 1)
- LY6E (lymphocyte antigen 6 family member E)
- FN1 (fibronectin 1)
- RGS1 (regulator of G protein signaling 1)
- CEACAM1 (CEA cell adhesion molecule 1)
- NR4A3 (nuclear receptor subfamily 4 group A member 3)
- EMP1 (epithelial membrane protein 1)
- ITM2A (integral membrane protein 2A)
- CDH1 (cadherin 1)
- AREG (amphiregulin)
- FAM171A1 (family with sequence similarity 171 member A1)
- ACKR3 (atypical chemokine receptor 3)
- MECOM (MDS1 and EVI1 complex locus)
- AZGP1 (alpha-2-glycoprotein 1, zinc-binding)
- G0S2 (G0/G1 switch 2)
- PDE9A (phosphodiesterase 9A)
- GUCY1A1 (guanylate cyclase 1 soluble subunit alpha 1)
- TMEM158 (transmembrane protein 158)
- ANGPT1 (angiopoietin 1)
- TPD52L1 (TPD52 like 1)
- DPT (dermatopontin)
- MMP9 (matrix metallopeptidase 9)
- ASPN (asporin)
- HLA-DQB1 (major histocompatibility complex, class II, DQ beta 1)
- RARRES2 (retinoic acid receptor responder 2)

Decreased expression (47):
AGRN AK4 AZU1 C6orf62 CALR CANX CDCA4 CDH2 CHN1 DHCR24 DNAJB2 DNAJB6 EIF3K EIF5 ELANE ERBB2 GALNT6 GATM GLS HSPA2 INSIG1 KIF14 LYPLA1 MARCKS MBNL2
NREP OXA1L OXTR PDGFD PLAT PON2 PPIC PPIP5K2 PRKCA RFNG SCD SLC75A1 SNCA SORL1 STXBP2 TIMM17B TM4SF1 TMEM45A TNFAIP2 TNS3 UBE3C UCP2
